Gene list: Site-Specific Creb O-Glcnac Glycosylation GSE109349 1
Species: Mus musculus
Database: Enrichr library RNAseq Automatic GEO Signatures Mouse
Study: GSE109349
Set type: genes differentially expressed between conditions of a GEO RNA-seq study

Up-regulated or higher (250):
Apol7b, 1700003E16Rik, Acad12, Apbb1, Kcna2, Plekhb2, Bloc1s3, Tcf25, Coasy, Met, Haus4, Tmem151a, Pam16l, Rps2-ps13, Nox1, Gm8355, Scn3b, Ncoa4, Tmem121, Gm14295, Amph, Pgap4, Gm4540, Uqcc2, Msln,
Dmkn, GM9812, Lmcd1, Creb3, Naa60, Xlr3a, Snrpn, Zfp580, Endod1, Slc26a8, Snx8, Scamp5, Flot1, Vwa3a, Plekhh3, Dcdc2a, Fhl3, Rnf103, Ngef, Ltbp4, Csmd1, Slc35a4, Cmtm4, Trnp1, Sgcb,
Mapre3, Mboat7, Gyg1, Caly, Gm9830, Tlcd4, Rnf14, Brinp2, Sgpp1, Zyx, Cers1, Prss53, Fkrp, Mmp15, Spryd3, Sirpa, Psd3, Sh3d19, Rgs3, Tmem268, Cdk16, Srr, Mib2, Ntrk2, Spata2l,
Tmem254, Gm28551, Gm7889, Mb21d2, Sh3bp5l, Tmem203, Otud7a, Gm10132, BC029214, Mapk9, Spata1, Dnajc16, Gm12286, Gm17916, Pcdh1, Fam131a, Kif3b, Etfbkmt, Klhdc8a, Haghl, Akap3, Ubl7, Mapk4, Hpcal4, Diras2,
Arrb1, Lysmd1, Mmd2, Fam221b, Tmem229a, Rfesd, Cntn1, Gja5, Fhip1b, Pyroxd1, Timm10b, Spic, Gm6451, Tcta, Col6a3, Kcnc4, Gm14760, Mrgpre, Pnma2, Slc24a3, Rpusd1, Gas2l1, Shisal1, Htr2a, Gm14296,
Gm21981, Atp1b2, Pgm2l1, Pld3, Olfm1, Cerk, Azin2, Asb2, Taf9b, Akain1, Kif1c, Clxn, Sri, Pcsk2, Gm17641, Bak1, Slc35b2, Gm14117, Gemin7, Gnaz, Nrip3, Wscd1, Mrpl16, Cdh6, Tmem121b,
Cpt1c, Epb41l4b, Rab6b, Ppp2r5b, App, Calm3, Dolk, Sncb, Tmem132b, Potefam3a, Antkmt, Rspo1, Fam221a, Stxbp1, Raph1, Mlf2, Gm12070, Ywhah, Irgq, 2510009E07Rik, Dctn1, Gm3164, Smpd1, Cnksr2, Kcnj16,
Map1a, Stmn3, Adra2c, Trim17, Elmod1, Ndufa10, Aldh3b2, Dtnbp1, Arap2, Dcaf12l1, Gm17324, Prkacb, Kcnj6, Aars1, Gm1818, Myh8, Jcad, Ppfibp1, Pcdhga8, Znrf3, Tmcc2, Cntnap3, Wbp2, Fam120c, Plxnd1,
Mcrip1, Ndufa7, Ap3m2, Ndrg3, 4930535I16Rik, Pcnx4, Pygb, Syngr1, BC017158, Gm10146, Pef1, Cep19, Syngr3, Spg7, Gm6505, C2cd4c, Cspg5, Gm14410, Gpx2, Gm14308, Slc46a1, Sorcs2, Dtx3, Pagr1a, CK137956,
Syn1, Dlgap3, Fam163b, Mblac1, Iba57, Sdr39u1, Avpr1a, Fsd1, Taco1, Anxa9, Psap, Amdhd1, Gpr15, Nat9, Foxd4, Cadm3, Adcyap1r1, H2ac23, Dolpp1, Klc1, Eno3, Pcdh15, Rpl17-ps5, Thap6, Gid4

Down-regulated or lower (250):
Trim12a, Dnaja2, Pa2g4, Ilf2, Rwdd1, Ccdc125, Gspt1, Klf10, Hdac1, Epc1, Gm13199, Ryr1, Gng8, Lair1, Ebf1, Crabp1, Gm14414, Ppa1, Olfml3, Metap1d, Pkn3, Slc4a11, Fkbp7, Tmem184a, Magohb,
Tmem81, Gm20422, Cmtm7, Polr1c, Fgf3, Klf11, Amd2, Ccdc117, Gm12161, Pdp2, Srpx, Hmcn1, Stt3a, Arhgap25, Cct5, Dnaaf4, Rps15a-ps8, Sema4c, Tnfrsf10b, Mmp12, Thsd7b, Mnd1, Phf23, Irf7, Sim1,
Eef1b2, Gm10406, Dkc1, Gp5, Gm15500, C1qc, Rpl26, Foxp3, Kdelr2, Afg2a, Grid2ip, Slco4a1, Zfp619, Ankfn1, Gm20537, Gm10420, Alox15, Khsrp, Rbmxl1, Hoga1, P2rx5, Serping1, Gmip, Ifi35, Clic3,
Mtrex, Foxp2, Rasgrp4, Tra2b, Igfbpl1, Arap3, Sycp1, Itgax, Rrs1, Rpl4, Rps3a1, Prpf4, Syt6, Sdhaf4, Diablo, Mllt3, Med22, Gm20696, Dis3, Usp18, Trp53, B3gnt5, Adam8, Akr1c19, Wac,
Gm5796, Gm2237, Eif3a, Lyl1, Clic5, Uba2, Ccdc175, Pasd1, Zc3h11a, Srsf6, Gm5559, Pias4, Hic2, Gm12503, Brd8dc, P2rx4, Gm3411, Tstd1, Efhc2, Rrp15, Gm12918, Trim14, Ccnt1, Tpt1, Trmt10c,
Gm5539, Rps13-ps1, Themis2, Gm11953, Acer2, Mrpl23, Rps15a-ps7, Gm29394, Egfl6, Bcap29, Npm1, Tlr13, Prx, Nkpd1, Akt2-ps, Gm45140, Gp6, Srsf7, Exosc9, Nscme3l, Irf4, Ccl9, Ifi203, Rrp1b, Hyi,
Greb1, Gnl3, Gm4707, Chchd2l2, Rps14, Zfp57, Gm3696, Gm8186, Pdia3, Malt1, Sdad1, Vwce, Gm43064, Srsf11, Lamc2, Qtrt2, Apool, Trem2, Ehhadh, Scml4, Xkr6, Gm43191, Sltm, Stau1, Sdc1,
Fbn2, Stap1, Cebpz, Mxd1, Zic2, Klhl10, Ptch2, Tsr1, Mtap, Arhgef1, Lsm12, Gm13408, Gm10286, Brwd1, Gm18294, Zfp568, Esam, Rpl35a, Map3k3, Phf11c, Ces5a, Taf1d, Gm6055, Gm29257, Igf2bp1,
Syce2, Dnah8, Tyrobp, Klhl11, Mog, Gm7340, Ddx21, Unc13d, Pbx3, Alyref, Dusp11, Ccdc171, Nup50, Gm19026, GM17615, Srsf2, Gm16061, Slc7a6os, Gm5124, Stra6l, Il11, Nlrc5, Ccdc78, TCTE3, Nox4,
Slc19a2, Uxt, Klhl35, Tmem82, Nat10, Lrrc2, Ddx5, Ncoa4-ps, Sde2, Gm43552, Lgr6, Rps27a, Gm12912, Gtf3c4, GM20425, Rgs16, Srrt, Rps19, Draxin, Ptma, Rps12, Cblb, Zcwpw2, Drc10, Gm18537
